Organism: Homo sapiens
Source: Enrichr library LINCS L1000 CRISPR KO Consensus Sigs
Set type: genes differentially expressed after knockdown, knockout, mutation or overexpression of the named gene
Resource: https://maayanlab.cloud/sigcom-lincs/#/Download

Up-regulated or higher (242):
AATF, ABCF1, ABCG2, ABLIM1, AGR2, AHNAK, AHSA1, AKAP12, ALDH3B2, ALDOB, ANGPT2, ANXA6, AOC1, AOX1, ARL6IP5, ARPP19, ATF4, ATP1A1, ATP1B3, ATP2B1, BAALC, BABAM2, BAG3, BASP1, BST2,
CAMK2N1, CAPNS1, CAPZB, CASP7, CCK, CCN3, CD34, CDC42, CDCA4, CDCP1, CDK5R1, CDKN1A, CFHR5, CHGB, CHMP2A, CHST15, CLDN10, CLGN, CLMN, CLU, CNR1, COPA, COQ8A, CSRP2, CTBP2,
CTH, CTSA, CX3CR1, CXCL2, DAZL, DDX17, DDX24, DEPP1, DHRS2, DLST, DNAJB1, DNAJC1, DNAJC7, DUSP5, EDN1, EDNRA, EEF1A2, EEF1D, EEF2, EFNB2, EGR1, EIF3D, EIF3G, EIF5A, EMP3,
EMX2, ENPEP, ETFB, EXT1, F12, F2RL1, FAM50A, FASTKD5, FBN2, FBXL12, FGF9, FKBP11, FOSL2, FXYD5, GALNT14, GAPDH, GBP2, GC, GNAS, GPM6B, GRIA2, GUCY1A1, GULP1, HERC5, HEXB,
HOXB6, HOXB7, HSD17B2, HSPA1A, HSPA6, HSPB1, HSPH1, HTR2B, IER5, IGF2BP3, IL33R, IMPDH2, IQGAP2, ISG20, ITGA3, JOSD1, JUNB, KLF2, KLHL41, KRT6A, KRT7, L1CAM, LAMA3, LPIN1, LUC7L3,
LYST, MAGEA1, MAGEA12, MAGEA3, MAGEA4, MAGEA6, MAL, MAVS, MDK, MEF2C, MGLL, MKNK2, MLPH, MPPED2, MSX1, MTA1, MTCH1, MUC16, MVP, MYOZ2, MYRF, NFKB1, NOP56, NOTCH2, NOTCH2NLA,
NPTX2, NR2F2, NRCAM, OSR2, PACSIN2, PARP12, PAX5, PDAP1, PDE8B, PDLIM1, PEG10, PFKFB3, PFKP, PHLDA2, PIK3CD, PIP5K1A, PLCB1, PLEKHM1, PLK2, PLP1, PLXNB2, POLG2, PRKCH, PRMT1, PROM1,
PSAP, PSMD3, PTGER2, PTX3, QPRT, RAP1GAP2, RAPGEF4, RB1, RBKS, RBM42, RBM5, RCN1, REEP5, REG3A, RELB, RHOC, RHOF, RIPK4, RND3, ROBO1, RPL10, S100A7, S100A9, SAMD4A, SCGB2A1,
SERHL2, SERPINA3, SERPINA5, SERPINB2, SERPINB6, SI, SLC1A1, SLC25A13, SLC26A3, SLC2A5, SLC47A1, SMAD3, SNAP25, SOX17, SOX4, SPINK2, SQSTM1, SRSF5, STK10, TBX2, TFAP2C, TFPI2, TIMM22, TM4SF4, TMEM100,
TNFAIP2, TNFRSF10B, TNIP1, TNNC1, TRAF4, TRIB2, TWIST1, TXNIP, U2AF1, USP11, VNN1, VPS37B, WASHC4, WSB1, YTHDF1, ZBTB38, ZNF721

Down-regulated or lower (243):
A2M, ABCC4, ABCD3, ACAD8, ADCY1, ADI1, AGT, AHCYL2, AKR1C1, AKR1C2, ALDH2, ALDH5A1, ALOX5, ALOX5AP, ANOS1, ANP32E, ANPEP, APIP, APOBEC3G, AQP1, AQP3, ARHGDIB, ARL5A, ARMC1, ASF1A,
ASPN, AUTS2, AVL9, AZGP1, BCL11A, BCL2, BEX1, BEX3, BGN, CA2, CACNA2D2, CADM1, CALML3, CALR, CBX3, CCDC91, CCDC92, CCNC, CD1A, CD2, CD3D, CDH1, CDKN2C, CEACAM5, CEBPA,
CEMIP, CFB, CFD, CFI, CFTR, CHI3L1, CHP1, CLC, CLEC4A, CLEC5A, CLEC7A, COL1A2, COL3A1, COL6A3, COXFA4, CPA3, CPE, CSTA, CXCL10, CXCL11, CXCL14, CXCL9, CXCR4, CYP4B1, DCK,
DCXR, DENND1B, DERA, DHCR24, DHCR7, DIPK1A, DPYSL3, EFEMP1, EIF1AY, ELANE, ELN, EPHX1, EXPH5, FABP4, FADS1, FADS2, FASN, FBLN1, FCER1A, FCER1G, FCGBP, FCGR2A, FCGR2B, FCGR2C, FRZB,
FUT8, FYB1, GAL, GCLC, GGH, GLUL, GPC1, GPX2, GREM1, GSPT2, GSTT1, HEPH, HMGB3, HMGN3, HNMT, HSD17B11, HSD17B6, ID4, IDH2, IFITM1, IGFBP5, IL7R, IMPA2, INHBA, ITM2A,
JCHAIN, KCTD14, KCTD9, KDM5D, KLRB1, KRCC1, KRT1, KRT15, KRT23, LAMP3, LANCL1, LBH, LEF1, LMO3, LPAR1, LPL, LPXN, LSM5, LUM, LYPLA1, LYZ, MAD2L1, MAF, MAOA, MARCKSL1,
MDFIC, MGP, MNAT1, MNDA, MPO, MPP1, MPZL2, MS4A3, MSH2, MSMB, MSMO1, MXRA5, MYB, MYCL, NEDD9, NFATC3, NINJ2, NIPSNAP2, NME4, NOX1, NTS, OTULINL, PCNA, PCP4, PDCD10,
PHACTR2, PIGB, POSTN, PPP1R3C, PRDX2, PRKAR2B, PSMA2, PTGS2, PTPRN2, RAB32, RAD51AP1, RAPGEF5, RBBP8, RBM47, RFC5, RGCC, RMI1, RNASE1, RNASE6, RNF128, RPS4Y1, RTN1, SCD, SELENBP1, SERPINB5,
SERPINF1, SFTPA2, SFTPB, SIRT3, SKP2, SMCO4, SMYD2, SNX7, SOX9, SPARC, SRGN, ST6GAL1, STAU2, STEAP3, STK38L, SUB1, SUCLG2, SULF1, TAL1, TBL1XR1, TCN1, TFCP2L1, TFF3, TGFBI, THAP12,
THBD, THYN1, TIMP3, TMEM123, TMPO, TMSB15A, TMT1A, TNFAIP6, TNFAIP8, TNS1, TPSAB1, TPSB2, TRIM22, TSPYL5, TXNDC9, TYROBP, VWA5A, XK

Gene set: GSTA3
